zinc sulfate_rattus norvegicus_gpl341_gds3369
Rattus norvegicus (genes given as human orthologs), Harmonizome dataset GEO Signatures of Differentially Expressed Genes for Small Molecules

Study: GDS3369
Link: http://www.ncbi.nlm.nih.gov/geo/query/acc.cgi?acc=GDS3369
Set type: small molecule perturbation
Association: gene-small molecule associations by differential expression of gene following small molecule perturbation
Measurement: gene expression by microarray

Increased expression (5):
PEX1, AKT1, NEGR1, SH3D19, RANBP3

Decreased expression (94):
ADAM23, APBB1IP, APOE, ARIH1, ATP5F1D, BAG3, BEX1, CALCR, CAMK2B, CAVIN2, CCNE2, CDK13, CERKL, CHPF2, CHRNB1, CKMT1B, CPT1B, CRISPLD2, CS, CYB561, DAZAP2, DONSON, DPM1, DYNC1I1, EFR3A,
EIF3L, ELOA, EPHX1, F13A1, F2RL2, FCRL6, FOLH1, GABRE, GABRR2, GCG, GLIS2, GOLPH3, GZMH, HSF1, IGF2, IL15, IRAK4, KIF13A, KLRB1, LAP3, LEP, LMO7, LRP11, MAP3K3, MSRB2,
MUC13, MXD3, NFYA, NR2C2AP, NR2F6, ORC6, PDP2, PPP1R8, PPP2R5A, PSME1, R3HCC1L, RAB23, RGMA, RHOT1, RNF207, ROMO1, RPP21, RPS29, RPS5, S100A6, SARDH, SCN1A, SEC22B, SIL1, SLC13A1,
SLC1A2, SLC2A4, SLC33A2, SLC8A1, SLK, SPDYA, SSTR2, STARD3, STK11, TCP1, TEDDM1, TMEM237, TOGARAM1, TRAPPC9, TRRAP, TSPAN5, VCF1, YBX2, ZCWPW1
